Organism: Homo sapiens
Source: Harmonizome dataset Tahoe Therapeutics Tahoe 100M Perturbation Atlas
Set type: drug perturbation
Association: gene-drug perturbation associations by differential expression of gene following drug perturbation
Measurement: gene expression by RNA-seq

Increased expression (100):
GRAMD1B, PDE4D, PM20D1, TM4SF1, ROBO2, SLC38A2, EEF1G, WWOX, EGR1, PTP4A1, NFAT5, EEF2, PDLIM5, NR4A2, AKAP12, PPP3CA, CMIP, USP34, SEMA3C, OSMR, TBC1D8, ZFAND3, RTN4, RPS19, CCNL1,
RPLP1, BICC1, ANKRD12, RAD51B, ATP5F1E, DYNC1H1, EIF5B, SLC4A7, BIRC6, NRG1, PCNX1, RRM2, GBE1, IGF1R, AREG, PHIP, NEBL, TXNRD1, MKI67, NUP58, RCOR1, RPL13A, NCEH1, ADAM17, ITGA2,
RPS23, COG5, SIPA1L1, RPL31, PHLDA1, ANKRD28, ARHGEF12, HNRNPH1, ZNF277, KLF6, EDIL3, RB1CC1, ITGB5, CLTC, BMP6, EIF3H, NHSL1, ANKRD17, TERF2IP, PPP2R5E, EPGN, AGO2, NBAS, GLIS3, ADGRG6,
PDIA3, RPL9, NPC1, RPS12, RFWD3, SREK1, CABIN1, NIPBL, SP3, ATXN3, VMP1, BRD2, RPS29, DDAH1, GANAB, SON, WDR43, SPRED2, SCAF8, PABPN1, EIF2AK3, SCFD1, RPL36, PTPRM, KMT2C

Decreased expression (100):
HSPA5, FTL, GAPDH, ERO1A, EIF1, VIM, TMSB10, S100A6, HSP90AB1, IGF2, S100A10, IER3, IGFBP3, COXFA4L3, FGB, CAVIN1, ACTG1, HLA-B, ANXA2, GNAS, SRGN, PTMA, TFPI2, HNRNPU, RPS4Y1,
FOSB, DENND4A, BASP1, TRA2A, FAM168A, SLC2A3, IFRD1, PDIA6, YBX1, FMNL2, AHNAK, ASPH, ARIH1, HSP90AA1, BZW2, CLU, LDHA, PTPRJ, B2M, RAB1A, ASTN2, YWHAE, SF3B2, NQO1, APP,
PTK2, LMNA, POTEF, ENO1, HNRNPC, UBC, TAGLN2, NPM1, OSBPL9, MPZL1, RSL1D1, AP2B1, SETD5, CCL5, MKLN1, CALR, SEPTIN7, SDC4, TPM1, S100A9, SYNE2, TPM3, DYRK1A, PPIB, CD99,
BHLHE40, JUN, BTBD7, FERMT2, HLA-A, ANXA1, TNS3, ASH1L, CANX, DENND5B, SOD2, CUX1, KDM3A, TPI1, SLC9A1, TFG, NDRG1, MAP4, ADM, YWHAZ, ASAP1, SYNRG, CSGALNACT1, FNBP1L, RPLP0

Gene list: Pimozide_NCI-H2030
Pimozide perturbation in NCI-H2030 cell line (Tahoe Therapeutics)
